# GSE111247 2 V 6 TEMOZOLOMIDE HUMAN

Organism: Homo sapiens
Source: Enrichr library RummaGEO DrugPerturbations 2025
Set type: genes differentially expressed after treatment with a drug or compound
Resource: https://rummageo.com/

Up-regulated or higher (1439):
AARS1, ABCB9, ABCC2, ABCF1, ABHD17C, ABHD4, ABHD6, ABTB1, ACD, ACHE, ACKR4, ACRBP, ACTN2, ACVR2A, ADAM17, ADAMTS17, ADAMTS20, ADAP1, ADAP2, ADAR, ADCY10, ADCY6, ADGRE1, ADGRF4, ADGRG5,
ADIPOR1, ADM, ADM2, ADNP2, ADPRM, ADPRS, ADRA2C, ADRB3, AEN, AFF2, AFTPH, AGTRAP, AGXT, AHR, AHRR, AIM2, AK5, AKAP3, AKAP8L, ALKBH1, ALPK1, ALS2, AMBRA1, AMDHD2, AMMECR1L,
AMPD3, AMT, ANGPTL1, ANGPTL4, ANKAR, ANKEF1, ANKRA2, ANKRD28, ANKZF1, ANO3, AP1AR, AP4B1, AP5Z1, APOBEC3F, APOBEC3G, APOL1, APOL2, APOL3, APOL6, ARAP1, ARAP2, ARC, ARFGAP2, ARFIP2, ARFRP1,
ARHGAP12, ARHGAP23, ARHGAP24, ARHGAP25, ARHGAP40, ARHGEF10L, ARHGEF16, ARHGEF2, ARHGEF3, ARID3A, ARID5A, ARIH2, ARL4D, ARMC9, ARMCX1, ARPIN-AP3S2, ARRDC2, ARSG, ASB7, ASPHD2, ATF3, ATG13, ATG14, ATG7, ATL1,
ATOSA, ATP1A2, ATP4A, ATP6AP1, ATP6V0A1, ATP6V0D1, ATP6V0D2, ATP6V1E1, ATP6V1F, ATXN2, ATXN2L, ATXN7L1, ATXN7L2, AVIL, AVPI1, AZIN2, B2M, B9D1, BATF2, BATF3, BBC3, BBS12, BCAR3, BCAS3, BCL10,
BCL2L13, BCL2L2, BCL6, BDKRB2, BEST1, BEST4, BEX2, BHLHE40, BIN3, BIRC2, BLOC1S3, BLVRB, BLZF1, BMAL1, BMF, BRAF, BRD2, BRF2, BRIP1, BRSK1, BSCL2, BSDC1, BST2, BTC, BTG1,
BTN2A1, BTN2A2, BTN3A1, BTN3A2, BTN3A3, BUB1B-PAK6, C11orf68, C19orf38, C1orf116, C1R, C1S, C20orf141, C21orf91, C3, C5AR1, C6orf62, C6orf89, C9orf72, CA3, CA8, CABLES1, CABP1, CALCB, CALCOCO1, CAMTA2,
CARD11, CARD14, CARD16, CASP1, CASP10, CASP7, CASP8, CBFA2T3, CC2D1B, CCDC121, CCDC122, CCDC149, CCDC163, CCDC174, CCDC194, CCDC28A, CCDC40, CCDC9, CCDC93, CCKAR, CCND2, CCR2, CCRL2, CD200R1, CD274,
CD55, CD63, CD68, CD8A, CDADC1, CDIP1, CDK11A, CDK20, CDK5R2, CDKAL1, CDKL3, CEACAM8, CEBPB, CECR2, CELSR3, CEMIP, CEP126, CERT1, CES2, CFAP157, CFAP251, CFAP69, CFAP73, CFAP91, CHIC2,
CHKA, CHKB, CHMP1B, CHMP5, CHRM4, CHRNA1, CHST11, CHST15, CIMAP3, CIRSR, CITED2, CLBA1, CLCN6, CLCN7, CLDN12, CLDN15, CLEC1B, CLEC3B, CLINT1, CLIP4, CLN3, CMPK2, CMTR1, CNIH3, CNNM3,
CNNM4, CNOT10, CNOT12, CNPPD1, CNTN4, COG1, COG3, COL16A1, COLEC12, COQ10B, CPA5, CPAMD8, CPEB2, CPEB3, CPLANE2, CPNE7, CPT1B, CRAMP1, CREB3L4, CREB5, CREBRF, CRMP1, CRTC2, CRYBG1, CRYGN,
CRYZL2P-SEC16B, CSF1, CSGALNACT2, CSRNP1, CTNS, CTSA, CTSL, CTXND2, CWC25, CXCL11, CXCL2, CXCL3, CXCL8, CXXC1, CYB561, CYB561D1, CYB5R1, CYLD, CYP27B1, CYP4F2, CYSTM1, CYTH4, DACH1, DAGLA, DAGLB,
DCBLD2, DCC, DCP1A, DCP1B, DDIT3, DDIT4, DDX10, DDX11, DDX60, DDX60L, DEDD, DENND1A, DENND2D, DENND3, DENND5B, DHDDS, DHRS2, DHRS7, DHX32, DHX34, DHX58, DKK1, DLX2, DMGDH, DNAAF11,
DNAH17, DNAJB12, DNAJB2, DNAJB4, DNAJB9, DNAJC16, DNAJC25, DNAL4, DNALI1, DNASE2, DNER, DNHD1, DNPEP, DNTTIP1, DOCK3, DOLK, DPF3, DPH1, DPH7, DRC9, DSCAM, DSEL, DTNBP1, DTWD2, DTX3,
DTX3L, DUSP10, DUSP12, DUSP14, DUSP16, DUSP3, DUSP5, DXO, E2F6, EAF1, EDA, EDC3, EDEM2, EEF1AKMT3, EGFL7, EGR2, EIF2AK2, EIF3CL, ELF3, ELFN1, ELMOD3, ELOF1, EML2, ENTHD1, ENTPD6,
ENTPD8, ENTREP2, EPB41, EPC1, EPOR, EPSTI1, ERBB4, ERN1, ETNK2, ETS2, ETV1, ETV3, ETV7, EVC, EVI2A, EXOC3, EXTL3, FABP3, FAM117B, FAM135A, FAM13A, FAM171B, FAM219A, FAM229A, FAM24B,
FAM53C, FAM91A1, FASN, FBXO10, FBXO32, FBXO38, FBXO39, FBXO42, FBXO6, FBXW10B, FCMR, FCRLA, FCSK, FEM1C, FGD4, FGD5, FGF13, FICD, FILIP1, FIZ1, FLCN, FLII, FNDC3A, FNIP1, FNIP2,
FOSB, FOSL1, FOXH1, FOXO4, FRG2, FRMD5, FTCD, FUT1, FYN, GAB2, GABARAPL1, GAD1, GAD2, GADD45A, GADD45G, GALK2, GALNT18, GALNT3, GALT, GAREM1, GARIN1A, GATA6, GATAD1, GBA1, GCC1,
GET4, GID4, GIGYF1, GIMAP2, GJA10, GJB3, GJD3, GK, GLDN, GLMP, GLRX, GMNN, GMPR, GMPR2, GNA15, GNAL, GNG7, GNL1, GNPDA1, GOLGA6L10, GOLGA8A, GORAB, GOSR2, GP5, GPANK1,
GPAT3, GPATCH3, GPBP1L1, GPHRA, GPHRB, GPKOW, GPNMB, GPR107, GPR108, GPR142, GPR153, GPR158, GPR176, GPR37, GPR37L1, GPR75-ASB3, GRAMD1B, GRAP2, GRINA, GRIPAP1, GRN, GSDMB, GTF2IRD1, GTPBP1, GTPBP2,
GUCA1B, GZMB, H1-2, H1-6, H4C15, HABP2, HARBI1, HAX1, HBP1, HDAC9, HDHD3, HDX, HELZ2, HEMK1, HERC5, HERC6, HERPUD1, HEXA, HEXB, HFE, HINFP, HIP1R, HIVEP2, HLA-A, HLA-B,
HLA-C, HLA-E, HMGCL, HMGXB3, HMOX1, HOOK2, HOXB5, HOXB9, HPS4, HRC, HRNR, HS1BP3, HSCB, HSD17B13, HSD17B14, HSPBAP1, HTRA2, ICAM1, ICAM5, IFI16, IFI30, IFI35, IFI44, IFI44L, IFI6,
IFIH1, IFIT1, IFIT1B, IFIT2, IFIT3, IFIT5, IFITM1, IFITM2, IFITM3, IFNB1, IFNL1, IFNL2, IFNL3, IFT70A, IGDCC4, IGIP, IL12A, IL15, IL18R1, IL18RAP, IL1A, IL1RAPL1, IL1RN, IL24, IL32,
IL34, IL36RN, IL6, ILRUN, ING4, INO80B, INPP5B, INTS12, INTS7, IP6K1, IPO13, IQCC, IRAK2, IRF1, IRF2, IRF7, IRF9, IRS2, ISG15, ISG20, ITGA2, ITM2C, ITPKC, ITPRIP, JADE2,
JAGN1, JAK2, JMJD6, JMY, JOSD1, JPH4, JUN, KANSL1, KAT2A, KAT5, KCNJ12, KCNJ2, KCNT2, KCTD11, KDM2A, KDM5B, KDM6A, KDM6B, KDSR, KHNYN, KIAA0513, KIAA1217, KIF13B, KIF17, KIFC2,
KLC4, KLF18, KLF4, KLHDC7B, KLHL21, KLHL24, KLHL38, KLK2, KLKB1, KLRC2, KPNA7, KRT75, KRTAP11-1, KRTAP2-3, KRTAP21-2, LAMA4, LAMB3, LAMP3, LAP3, LARP6, LCE5A, LCN2, LDAF1, LEMD2, LGMN,
LIF, LILRA6, LIN37, LINGO1, LINGO2, LINS1, LIPG, LIPH, LIPT1, LLGL1, LMBR1L, LMF1, LMO2, LPAR6, LPXN, LRIF1, LRP12, LRRC1, LRRC20, LRRC23, LRRC27, LRRC37B, LRRC3B, LRRC8E, LRRN2,
LTA, LTAP1, LTO1, LURAP1L, LY6E, LY96, LYG1, LYPD6B, LYPLAL1, LYSET, LYSMD1, LYSMD4, LZTS3, MAD2L1BP, MAFF, MAFG, MANBA, MANSC1, MAP2K3, MAP2K6, MAPK8IP1, MAPK8IP2, MAPKAPK3, MARCHF3, MARCHF8,
MARCHF9, MARS1, MAST2, MAST3, MAU2, MAX, MBOAT1, MC5R, MCEE, MCOLN1, MED12L, MED26, MEF2D, MEPCE, MERTK, METAP2, METTL22, METTL25B, MFSD1, MGLL, MICA, MILR1, MINDY4, MIOX, MMP13,
MOAP1, MOB3C, MOK, MORN4, MOSPD2, MOV10, MOV10L1, MPP3, MPP4, MPV17, MRM3, MRNIP, MRPL10, MRPS18A, MS4A10, MSX1, MTHFR, MTMR11, MTX1, MUC19, MUL1, MX1, MX2, MXD1, MYD88,
MYL5, MYMK, N4BP1, NAGK, NAGLU, NAMPT, NANOS3, NAPSA, NAT16, NAT9, NATD1, NAXD, NBPF11, NBR1, NCF2, NCOA7, NDUFAF1, NECAP1, NECAP2, NECTIN4, NEFH, NELL1, NEU4, NEURL2, NFE2L1,
NFE2L3, NFIL3, NFKB2, NFKBIA, NFKBIB, NFKBIE, NGFR, NGRN, NIM1K, NIT1, NKAIN1, NLRC5, NLRP4, NMI, NOCT, NOD2, NOMO3, NPC1, NPIPA2, NPIPA8, NPIPA9, NPIPB2, NR1D1, NR1H4, NR3C2,
NR4A2, NR4A3, NRARP, NRCAM, NRG1, NRG4, NSFL1C, NSMAF, NSMCE2, NSUN4, NSUN5, NT5E, NTN4, NUAK2, NUDT17, NUPR1, NUTM2E, NXPE1, OAS1, OAS2, OAS3, OASL, OCLN, ODAD4, ODR4,
OLFM3, OOSP4B, OPTN, ORAI3, ORM1, ORMDL3, OSBPL10, OSBPL2, OSER1, OTOF, OTOGL, OTUD1, OTUD7B, OVCA2, OVGP1, OXSM, P2RX4, P2RY1, PABPC1L, PARM1, PARP10, PARP11, PARP12, PARP14, PARP6,
PARP9, PARS2, PATL1, PATL2, PBXIP1, PCDH1, PCED1A, PCGF1, PCNX2, PDE4C, PDE4D, PDIA2, PDP2, PDPR, PDXDC1, PDZD2, PELO, PER1, PEX12, PFKFB2, PFKFB3, PFKFB4, PHF1, PHF11, PHF21B,
PHLDA1, PI4K2A, PI4KB, PIERCE2, PIGL, PIK3IP1, PIM3, PIP4P1, PIWIL2, PLA1A, PLA2G4A, PLA2G4C, PLA2G6, PLAAT4, PLB1, PLEKHA4, PLEKHB2, PLEKHF1, PLEKHG1, PLEKHG4, PLEKHH2, PLEKHM1, PLEKHM3, PLEKHO2, PLSCR1,
PMAIP1, PML, PMP22, PNCK, PNPLA1, PNPT1, PNRC1, POLL, POLR3A, POLR3C, PPCDC, PPFIA3, PPM1K, PPM1M, PPP1R15A, PPP1R37, PPP2R5B, PRDM7, PRH2, PRICKLE3, PRKAB1, PRKAB2, PRKCE, PRKD2, PROX1,
PRPH2, PRR16, PRR20G, PRR3, PRSS22, PSENEN, PSMA6, PSMB8, PSMB9, PSME2, PSMF1, PTGS2, PTHLH, PTPDC1, PTPRH, PTRH2, PUS10, PWWP2B, R3HCC1L, RAB24, RAB29, RAB3IL1, RABGEF1, RAET1L, RALA,
RANBP10, RANBP3L, RAPGEF3, RARG, RASA4, RASD2, RASGRF1, RAVER2, RBCK1, RBKS, RBL1, RBM48, RCAN1, RECQL5, RELB, RELL2, REPS2, RERG, RETREG2, RETREG3, RFPL1, RFX5, RGL2, RGS16, RGS17,
RHBDD2, RHD, RHEBL1, RIGI, RIMKLB, RIMS3, RING1, RIPK2, RMC1, RNASE7, RNASEK, RNASEL, RND1, RNF113A, RNF114, RNF123, RNF13, RNF185, RNF19B, RNF223, RNF25, RPAIN, RPP25L, RPP38, RPS6KC1,
RRAD, RRAGC, RRAGD, RRAS2, RSAD1, RSAD2, RTL9, RTP4, RUBCN, RUNDC1, RUNX2, RXFP1, RXRB, SAA2, SACK1G, SAMD4A, SAMD9, SAMD9L, SAMHD1, SAP130, SAT2, SCN4A, SCO2, SCPEP1, SCRT1,
SDCBP, SDSL, SEC11C, SEC14L2, SEC14L3, SECTM1, SEMA3D, SEPHS2, SERPINA1, SERPIND1, SERPINF2, SESN2, SFMBT2, SFTPA2, SH2D3C, SH2D5, SH3RF2, SH3YL1, SHBG, SHFL, SHISA5, SIGLEC15, SIPA1L1, SIRT4, SKIC2,
SLC12A6, SLC14A1, SLC15A3, SLC16A9, SLC1A3, SLC22A1, SLC22A15, SLC22A31, SLC22A9, SLC25A26, SLC25A28, SLC25A38, SLC26A11, SLC26A6, SLC28A2, SLC2A10, SLC2A3, SLC30A7, SLC35F6, SLC35G2, SLC36A1, SLC37A1, SLC38A7, SLC39A7, SLC3A2,
SLC41A2, SLC48A1, SLC4A1, SLC4A4, SLC50A1, SLC5A1, SLC66A1, SLC6A12, SLC6A15, SLC6A8, SLC7A7, SLC8A2, SLC9A4, SLC9A5, SLC9A8, SLC9A9, SMAD1, SMAD7, SMCR8, SMG7, SMIM24, SMIM26, SMOC1, SMPD2, SMTNL1,
SMUG1, SMURF1, SNAPC4, SNAPC5, SNIP1, SNPH, SNX11, SNX16, SNX8, SOHLH1, SORCS2, SOST, SP100, SP140L, SPATA17, SPATA31H1, SPATS2L, SPDEF, SPHK1, SPINK13, SPIRE1, SPMIP1, SPOCK2, SPON1, SPOP,
SPRY1, SPRY2, SPRY4, SPRYD4, SPSB1, SPTA1, SQOR, SQSTM1, SRGAP1, SSUH2, ST3GAL1, ST7L, STARD10, STAT1, STAT2, STEAP1, STK16, STK32A, STK36, STK4, STX16, STX18, STX3, STX4, STYXL1,
SUGP1, SULT1C4, SUPT6H, SUPT7L, SUPV3L1, SUSD4, SVIL, SWT1, SYNM, SYNPO2, SYS1, SYT4, SYT5, SYTL3, SZT2, TAC3, TACC2, TAF1D, TAGLN3, TANK, TAPBPL, TARS2, TAS1R1, TBC1D13, TBC1D15,
TBC1D17, TBC1D20, TBC1D22B, TBC1D3, TBC1D3B, TBC1D4, TBCC, TBKBP1, TBX3, TCIM, TCP11L2, TDRD7, TEX264, TFPI2, TGIF1, TGM4, TGM5, THAP10, THAP3, THEM5, THEMIS2, THTPA, TIFA, TIGD6, TIMM23B,
TIMM44, TINCR, TJAP1, TJP3, TLE1, TLR1, TLR3, TMBIM1, TMCC3, TMEM116, TMEM125, TMEM140, TMEM141, TMEM150A, TMEM150B, TMEM156, TMEM163, TMEM167B, TMEM178B, TMEM179B, TMEM182, TMEM184A, TMEM186, TMEM198, TMEM229B,
TMEM234, TMEM239, TMEM260, TMEM62, TMEM63A, TMEM74B, TMIGD3, TMTC1, TNF, TNFAIP3, TNFAIP8, TNFAIP8L2-SCNM1, TNFRSF14, TNFRSF1B, TNFRSF9, TNFSF10, TNFSF15, TNIP1, TNNC2, TNXB, TOM1, TOP3B, TOX4, TPBG, TPRA1,
TPRG1L, TPTE2, TRAF1, TRAF4, TRAFD1, TRANK1, TREX1, TRIB3, TRIM11, TRIM14, TRIM21, TRIM22, TRIM25, TRIM26, TRIM29, TRIM38, TRIM39, TRIM45, TRIM5, TRIM56, TRIM6-TRIM34, TRIM66, TRIM69, TRIML2, TRPM7,
TRPV1, TRPV6, TSC22D1, TSLP, TSPAN19, TSPAN5, TSPYL2, TSTD2, TTC21A, TTF2, TTI2, TUBG2, TUNAR, TUT1, TXNL4B, TYW2, U2AF1L4, UAP1L1, UBA7, UBAP1, UBC, UBE2D3, UBE2H, UBE2L6, UBN1,
UBN2, UBQLNL, UBR4, UBXN11, UGCG, ULK3, UNC45B, UNC50, UPK1A, USF1, USP18, USP32, USP36, USP53, USP54, UST, VEGFB, VPS11, VPS18, VPS33B, VPS37C, VPS39, VPS72, VRK3, VSTM5,
VTCN1, VWA8, WARS1, WASHC1, WASHC2A, WASHC4, WDR45, WDR48, WDR53, WDR73, WDR81, WHAMM, WHR1, WIPI1, WLS, WNT7B, XAF1, XBP1, XDH, XKR6, XKRX, XPC, YIPF1, YJEFN3, YOD1,
YPEL2, YPEL4, YPEL5, ZBP1, ZBTB10, ZBTB21, ZBTB22, ZBTB32, ZBTB4, ZBTB42, ZBTB48, ZC3H10, ZC3H12C, ZC3HAV1, ZCCHC2, ZCCHC8, ZCWPW1, ZCWPW2, ZDHHC11, ZDHHC4, ZER1, ZFP41, ZFP69B, ZFPM2, ZFYVE1,
ZFYVE26, ZFYVE28, ZKSCAN5, ZMYND8, ZNF10, ZNF133, ZNF140, ZNF16, ZNF189, ZNF2, ZNF212, ZNF217, ZNF222, ZNF226, ZNF227, ZNF274, ZNF280A, ZNF3, ZNF317, ZNF350, ZNF382, ZNF394, ZNF396, ZNF398, ZNF410,
ZNF416, ZNF425, ZNF460, ZNF484, ZNF547, ZNF550, ZNF557, ZNF560, ZNF571, ZNF572, ZNF584, ZNF585A, ZNF593OS, ZNF596, ZNF610, ZNF613, ZNF630, ZNF670, ZNF671, ZNF674, ZNF687, ZNF691, ZNF7, ZNF707, ZNF740,
ZNF76, ZNF774, ZNF783, ZNF79, ZNF790, ZNF805, ZNF875, ZNFX1, ZRANB1, ZSCAN22, ZSWIM3, ZSWIM4, ZSWIM8, ZXDA

Down-regulated or lower (922):
ABCD3, ABCE1, ABI2, ACER3, ACKR3, ACTG1, ACTR2, ACTR3, ADAM9, ADAT1, ADD1, ADGRA3, AFDN, AFG3L2, AGFG1, AHCTF1, AHCY, AHNAK, AKAP11, ALDH18A1, ALDH1B1, ANAPC1, ANKRD34B, ANKRD50, ANKRD52,
ANLN, ANP32E, ANXA1, ANXA2, AP2M1, AP3S1, APAF1, APEX1, API5, APLP1, APLP2, APOBEC2, APPL1, AQR, ARB2A, ARHGAP11A, ARHGAP11B, ARHGAP19, ARHGAP31, ARHGEF10, ARHGEF26, ARHGEF9, ARL3, ARL6IP1, ARMC1,
ARPC1A, ARPC5, ARPIN-AP3S2, ARPP19, ASCC3, ASPM, ATAD2, ATL3, ATP11B, ATP2B4, ATP5F1B, ATP5F1C, ATP5F1E, ATP5MC3, ATP5MG, ATP5PB, ATPSCKMT, ATXN10, AURKA, B3GLCT, BARD1, BCAM, BCAP29, BCKDHB, BCLAF1,
BICD2, BLCAP, BMPR2, BNC2, BORA, BPNT2, BRCC3, BRD8, BRI3BP, BTBD7, BTN3A3, BUB1, BUB1B, BZW2, C11orf98, C17orf75, C1QBP, C4orf46, C8orf58, CACNA2D1, CALD1, CALM3, CAMK4, CAND2, CAP1,
CAPN2, CAPNS1, CAPZA1, CAPZA2, CARM1, CARS2, CASTOR2, CBL, CBX1, CBX3, CBX5, CCDC18, CCDC88A, CCNB1, CCNE2, CCNF, CCNG1, CCNI, CCNQ, CCT5, CCT6A, CCT8, CD109, CD302, CDC27,
CDC42BPB, CDC50A, CDCA7, CDCA7L, CDCA8, CDK14, CDKN2C, CDKN3, CEBPA, CEBPZOS, CENPA, CENPE, CENPF, CENPI, CENPX, CEP135, CEP192, CEP20, CEP55, CEP57L1, CEP78, CEP97, CERS2, CERS6, CHCHD7,
CHEK1, CHML, CHST7, CIP2A, CKAP2, CKAP5, CLASP2, CLNS1A, CLSPN, CLTC, CMPK1, CMTM4, CNIH4, CNN2, CNN3, CNOT7, CNTRL, COL18A1, COLEC12, COPS2, COQ2, CORO1C, COX20, COX4I1, COX5A,
COX7B, COXFA4, CPED1, CPSF3, CPSF6, CSDE1, CSE1L, CTDSPL, CTNND1, CTPS1, CTR9, CUL1, CYCS, CYFIP1, CYRIB, DARS2, DCAF13, DCAF7, DCLRE1B, DCPS, DCXR, DDHD1, DDX18, DDX3X, DDX46,
DDX6, DEK, DENR, DEPDC1B, DESI2, DFFA, DGCR8, DGKH, DHDDS, DHFR, DHTKD1, DHX15, DHX9, DIAPH1, DIMT1, DIP2A, DIS3, DLGAP5, DNA2, DNAJC15, DNAJC21, DNAJC5, DNM1L, DNMT1, DOCK7,
DPY19L1, DPY19L4, DPYSL3, DROSHA, DSCC1, DTD2, DYNC1I2, DYNLL1, DZIP3, E2F1, E2F8, ECE1, ECHS1, ECI2, EDIL3, EFEMP1, EHMT1, EI24, EID1, EIF1AX, EIF2AK4, EIF2D, EIF3A, EIF4A2, EIF4E,
EIF4EBP2, EIF4G2, ELAVL1, ELMOD2, ENAH, ENO1, EOGT, EPB41L1, EPHX1, EPS8, ERC2, ESPL1, EVL, EXOC5, EXT2, EZR, FAABTP, FAIM, FAM120A, FAM13B, FAM177A1, FAM199X, FANCI, FAR1, FARP1,
FARSB, FAT4, FBXO5, FCF1, FER, FGFR1OP2, FIBP, FKBP3, FLNB, FMO3, FNBP1L, FRAS1, FUBP1, FUNDC2, FUS, G3BP1, GABPA, GALNT15, GATD1, GCSH, GDI2, GEN1, GFRA1, GINS2, GINS4,
GLE1, GLO1, GLRX3, GLRX5, GLTP, GMDS, GNAI3, GNB1, GNG10, GNG12, GNG5, GNPDA1, GNPTAB, GOT2, GPATCH11, GPC4, GPD2, GPR161, GPSM2, GRID1, GRK3, GSDME, GSK3B, GSPT1, GSTA1,
GTF2A1, GXYLT2, H2AZ2, H3-3B, H3C7, HACD2, HADH, HAUS2, HAUS8, HDAC2, HDGF, HECTD1, HEG1, HIF1A, HIGD1A, HLTF, HMCN1, HMGB1, HMGB2, HMGB3, HMGN1, HMGN2, HMMR, HNMT, HNRNPA0,
HNRNPA1, HNRNPA2B1, HNRNPA3, HNRNPAB, HNRNPC, HNRNPD, HNRNPH1, HNRNPK, HNRNPL, HNRNPM, HNRNPR, HNRNPUL1, HNRNPUL2, HOOK3, HP1BP3, HS6ST1, HSD17B10, HSP90AB1, HSPA8, HTATSF1, HUNK, IARS2, ICMT, IFT122, IFT25,
ILK, IMMT, IMPDH2, IPO11, IPO5, IPO7, IPO8, IREB2, ITGAV, ITPR2, ITSN1, JKAMP, JPT1, KATNBL1, KAZN, KHDRBS1, KIF11, KIF15, KIF1B, KIF1C, KIF20A, KIF20B, KIF2A, KIF3A, KIF4A,
KLHL23, KLHL7, KNL1, KNSTRN, KNTC1, KPNA4, KPNB1, KTN1, LANCL1, LBR, LDHA, LDHD, LDLR, LEF1, LEMD3, LEPROT, LIX1L, LMNB1, LMNB2, LMO7, LOC102724023, LONP2, LPGAT1, LPP, LRIF1,
LRIG1, LRRCC1, LSR, LYAR, LZIC, MACROH2A1, MANEA, MAP3K20, MAP3K7, MAP7D3, MAPK1, MAPKAP1, MATN3, MAZ, MBNL1, MCM4, MCM5, MCM6, MCM7, MCM8, MCTS1, MDFIC, MED12, MED14, MED4,
MEGF9, METAP1, METTL3, MFAP5, MIB1, MIS18BP1, MKI67, MNS1, MOB1A, MPHOSPH9, MPRIP, MRAS, MRE11, MRPL13, MRPL15, MRPL16, MRPL19, MRPL35, MRPL37, MRPS16, MSH2, MSH3, MSH6, MSRB2, MSRB3,
MTA2, MTAP, MTHFD1, MTMR12, MTMR6, MTPN, MVB12B, MXD3, MXRA7, MYBL1, MYCBP, MYL12A, MYL12B, MYO5A, MZT1, NAA10, NAA15, NAGA, NAP1L1, NBEAL1, NCAPG, NCAPG2, NCBP1, NCBP3, NCKAP1,
NCOA4, NDUFA10, NDUFA6, NDUFB10, NDUFB2, NDUFB4, NDUFS1, NEK2, NEK7, NEMF, NEURL1B, NFIB, NFYA, NFYB, NIFK, NIN, NIPSNAP2, NIPSNAP3A, NIT2, NKX2-2, NLN, NMT2, NMU, NOL11, NONO,
NOPCHAP1, NPR2, NREP, NRM, NSA2, NSD1, NSD2, NUCKS1, NUDT19, NUDT21, NUDT3, NUF2, NUP107, NUP188, NUP205, NUP35, NUP37, NUP85, NUSAP1, NXPH2, NXT2, ODF2, OGFRL1, OR2AG1, OSBPL8,
PACSIN2, PAICS, PARP1, PARPBP, PAXIP1, PCCB, PCDH18, PCDHB11, PCDHB13, PCGF3, PCM1, PCNA, PDCD2, PDHA1, PDHB, PDLIM1, PDLIM5, PDS5B, PDZD11, PDZD8, PDZRN4, PEBP1, PGAM5, PGAP1, PGM2,
PHAX, PHF10, PHF19, PHF6, PHIP, PIGN, PIK3R2, PIMREG, PIP4K2B, PITPNA, PITRM1, PITX2, PKN2, PKNOX1, PKP2, PKP4, PLCB3, PLGRKT, PLK4, PNN, POLA1, POLE, POLH, POLR1A, POLR2B,
PPIA, PPIP5K2, PPP1R12A, PPP2R5C, PPP2R5E, PPP3CB, PPP4R3B, PPP6R3, PRC1, PRDX1, PRDX3, PRELID3B, PRKACB, PRKAR2A, PRKCA, PRKDC, PRMT6, PRNP, PROC, PRPF40A, PRPF8, PRPS2, PRR11, PSIP1, PSMD1,
PSMD10, PSMG2, PTDSS1, PTGES3, PTGFRN, PTMA, PTP4A2, PTPN14, PTPN9, PUM3, PUS7L, PWP1, PXMP2, PYDC1, PYGM, QSER1, RAB10, RAB27A, RAB33B, RAB6A, RACGAP1, RAD21, RAN, RANBP1, RARA,
RBAK-RBAKDN, RBBP7, RBFOX2, RBL1, RBM25, RBM27, RBM3, RBM8A, RBMX, RCAN2, RCOR1, RECK, REPS1, RFC3, RFTN1, RHOA, RMDN1, RNASE1, RNASEH1, RNF103-CHMP3, RNF34, RNGTT, ROCK1, ROCK2, RPEL1,
RPGRIP1L, RPL10A, RPL14, RPL21, RPL22, RPL23A, RPL39, RPL7, RPL7A, RPL7L1, RPS3A, RPS4X, RPS6, RPS7, RPSA, RRAD, RRM1, RRM2, RRP1B, RSU1, RTF1, RTKN2, RUMY3, RUNX3, RUVBL1,
RWDD1, RWDD4, RXRA, RYK, S100A10, SACK1D, SACS, SAPCD2, SCFD2, SDHA, SDHC, SEH1L, SEPHS1, SEPTIN11, SEPTIN2, SEPTIN7, SEPTIN8, SERBP1, SERTAD4, SET, SF3B1, SFXN1, SGCB, SGO1, SGO2,
SH3GLB1, SKA2, SLC12A2, SLC22A16, SLC23A1, SLC25A15, SLC25A24, SLC25A3, SLC25A43, SLC25A5, SLC2A4RG, SLC35B4, SLC35D1, SLC39A10, SLC9A7, SMARCA4, SMARCC1, SMARCE1, SMC1A, SMC3, SMC4, SMU1, SNRPD2, SNRPD3, SNRPE,
SNRPF, SNTB2, SNX1, SOX11, SPA17, SPC25, SPDL1, SPECC1, SPIN2A, SPTAN1, SRP9, SRPK1, SRSF1, SRSF2, SRSF3, SSRP1, ST3GAL5, STAU1, STIP1, STK25, STK38, STMN1, STRN, STX2, SUCLA2,
SUGT1, SULF2, SUMO2, SUPT16H, SYNCRIP, SYPL1, SYT15, TACC1, TAF1B, TAF4, TAF5L, TAF9B, TAGLN2, TAOK1, TARDBP, TAX1BP3, TBC1D5, TBCA, TBCD, TCAF1, TCTN3, TDP1, TEAD1, TEDDM1, TENT4A,
TERF1, TFAM, TFAP2A, TFCP2, TFDP1, THAP12, TIMCC, TIMM21, TIPE1, TIPRL, TMEM14B, TMEM168, TMEM230, TMEM237, TMEM64, TMOD3, TMPO, TMTC3, TMX3, TNS3, TOMM70, TOP2A, TOP2B, TOPBP1, TPGS2,
TPI1, TPM1, TPM3, TPX2, TRAK2, TRIM24, TRIM36, TRIQK, TRPC3, TSLIG3B, TTF2, TTL, TUBA1B, TUBB, TUBGCP4, TWF1, TXN2, TXNDC17, TYMS, UACA, UBAC1, UBE2A, UBE2C, UBE2D2, UBE2G2,
UBE2I, UBE2K, UBE2N, UBE2Q2, UBE2V1, UBE3C, UBL4A, UBP1, UBQLN1, UBTF, UFL1, UGP2, UHRF1, UPF3A, UQCR10, UQCRC1, UQCRC2, USP1, USP13, USP7, UXT, VAMP3, VAPA, VAPB, VBP1,
VCAN, VCF2, VCL, VDAC1, VDAC2, VDAC3, VIM, VKORC1L1, VPS29, VPS35, VPS36, VPS37A, VPS4B, VTA1, VTI1B, WDHD1, WDR36, WDR5, WEE1, WNK1, WNT5A, XPO1, XRCC5, XRCC6, YWHAB,
YWHAE, YWHAG, YWHAH, YWHAQ, ZBED1, ZBED4, ZBTB18, ZC3H13, ZDHHC20, ZIC1, ZMYND11, ZNF100, ZNF117, ZNF207, ZNF236, ZNF254, ZNF367, ZNF66, ZNF675, ZNF69, ZNF714, ZW10

Study: GSE111247
